Organism: Homo sapiens
Source: Enrichr library RummaGEO DrugPerturbations 2025
Set type: genes differentially expressed after treatment with a drug or compound
Resource: https://rummageo.com/

Up-regulated or higher (929):
RNF213 SPOCK2 DYNC1H1 ABCA13 H1-3 NYNRIN DDR1 FHDC1 S100A9 PARP9 HOOK2 SDK1 VPS13C ZFAT SST FGF9 GSAP LDAH NOMO2 ZC3H3 ST6GALNAC1 VNN2 ZFR OGFR CFAP46
DERL3 EPHX1 ARHGEF37 TFF3 PPL EGFLAM MARVELD3 FANCF C1D SLC22A23 ATP5F1E ANKHD1-EIF4EBP3 MAFB ADAMTS14 UQCRC2 BHLHE41 ST6GAL2 SUSD4 SLC6A12 TVP23B RPP21 ZFPM2 TRAM1L1 SULF1 H4C15
ZNF354C FAM153A ATL1 RGPD5 CDK14 PRSS22 SYNE4 ZNF253 RPS6KA2 MYO5B CLIC6 MPZL2 PGAP1 GBP2 KRT23 STEAP2 RPL30 EPSTI1 B3GALT4 CDSN LGR5 AVPR1B MYL11 CDC50B ARHGEF10L
A4GALT CLEC16A ADGRF1 PRG2 WFDC2 PSD4 RGPD8 PPM1H IFI44 DEFB4B CCZ1B ACP3 ST14 ZNF35 MYO6 EEF1D BSCL2 OLFM4 WNT7A ELMO3 KRTAP5-2 ESRP1 RAI2 RNF167 NBPF19
RPL15 BCL2L2-PABPN1 TRIL ESRP2 NGEF DOCK9 LY75-CD302 BOLA2B CLDN7 ANO6 GPC6 SLC4A11 C1orf210 ATF7-NPFF ABCA5 NAAA ACSF2 ADGRF5 STAT5B TEX101 CDH15 STK11 DSPP LRRN1 EFHC2
TMT1A ZNF155 SELENOP FREM3 S100A8 IRF9 HNRNPA1 LIAT1 RAB11FIP4 PCDH17 SPON1 LENG9 ZC3H12A JAK1 SCGB2A1 CDC42BPG S100A14 PPIA DDC GLB1 ARFGEF1 BACH2 TMEM125 KRT7 HLA-G
LSR SRGAP2 FREM1 TRAK1 ZFP57 TRIM15 PLPP6 WDR72 MUC20 AGR2 ARAP1 LRP3 TMPRSS4 PLEKHG6 NDUFV1 B3GNT7 MPZL3 MPO CXCL12 DENND4A MAP1LC3A CD34 AQP5 TMOD1 RPS11
PNMA8B KMT2B TRIB2 PQBP1 CRACDL EMX2 ZNF140 C4BPA RHCG PLEKHB1 RASEF C8orf44-SGK3 UGT1A5 SHROOM2 FOLR2 ZBED2 HNRNPA1L2 CAPN13 AHNAK PCDH1 KRT78 LDLR ZFP36 STON1-GTF2A1L TDRD6
ZMYND15 AMY1B RAP1GAP PABPC5 EDAR SULT1A3 C1QC ABHD16B SEMA5A RPS9 CYP4X1 CXCL16 TMEM205 CHEK2 PPP1R16B BCAM SLITRK6 EVPL FAM50B CPSF4L MCTP2 EXPH5 SLC25A46 CSAG3 ATP2C2
AFDN PRDX5 CD68 STX19 NR1I2 EIF3M ZNF418 IFITM3 PHYHIP BCL2A1 SAMD9L H2AC11 AQP9 MRPL53 ZNF232 TMEM61 ANXA8L1 TSPYL5 KRT6C PRSS8 ZNF300 ARID1A PGAP4 TRAM1 MARCHF10
CLPSL1 AP1M2 CCDC89 PRRG2 MT1H SH3RF3 CYP39A1 YY1AP1 IFT140 MMP12 GALNT3 PPP1R15B LEMD1 ALS2CL GPR158 PROM2 TNFSF13 UGT1A10 ZNG1B ZNF404 MUC2 PCDHGA3 RPS27 ZNF582 LRIG1
SPDYE14 CAPN1 ENPP5 ZNF334 JPH1 AOC1 CRYBG1 IFI16 UBC EPS8L1 FAM24B EPCAM SREBF2 EHF SPDYE18 MMACHC ELF3 NCOR2 THEM5 CTTNBP2 MED13L H2BC14 LIPG ENTPD3 KCNK5
SMOC2 LIMS4 FAM3D RNLS EPHB3 INHBB MAP10 DTX3 PDZRN3 USP44 PCDHAC1 CYB5R2 LYPD6B THRB IL20RA LRP5 SLFN13 PDZD2 RAMP1 PTGR1 CARD6 PTEN PARP4 SERPINB5 MTUS1
CHST15 C19orf33 B3GNT3 BOLA1 RANBP2 VSIG2 PI3 NDUFC2 PCDHA11 ZNF717 CADPS2 ARAP2 VASN VAMP8 SCNN1B FXYD3 SERPINB7 HSH2D MAF SLC7A4 CD200 GALNT12 TRIM50 ERBB3 BCL2L2
TACSTD2 DDO BSPRY EVA1C HOXB3 AFTPH NTNG2 SYT7 TRIM6-TRIM34 APOL3 KRTCAP3 ST6GALNAC2 ACE KRTAP5-1 HSPA2 TNFSF10 ZNF165 ITIH5 LZTS3 RBM4 INPPL1 HSPA1B ADRA2B SACK1H AGR3
MOGAT3 KMT2C CTNNA1 YPEL3 LGALS3 CXXC5 EIF3C LTF ALX3 CSTB IL36R RPS10 RRBP1 DDX60 EDNRA ADGRL3 BMP7 HLA-DRB3 ATF6B SLCO1B3 PTPRU DENND2D DENND2B NBPF14 IFT70B
PCDH7 DDIT4L MAGEH1 SACK1F CMPK2 SLC28A3 ZNF880 ABCG1 SFTA2 TSC2 ZNF516 BMP2 MDFI SOWAHA TSPAN13 ADCY9 DAPP1 IFIH1 RTP4 ACKR3 PHYHIPL STAT5A UBR5 CARD16 RPL8
ATXN1 IL15RA CLMN COX4I1 CFAP20DC SLC2A10 GARIN4 ERGIC3 MAL2 SLFN5 CORO2A ANKRD31 ZNF229 SAA2-SAA4 PALM3 IL1A EPM2AIP1 NPIPB11 PPP1R15A TLR5 SPAG11B SNURF FBXO2 MELTF SCEL
HSPA1L SRCAP PITPNM3 PDLIM4 SORCS2 ARHGDIB USP54 TSTD1 ZKSCAN7 NBPF10 TGIF2-RAB5IF ST8SIA2 TLR3 LRBA PTPRK ASDURF TCF20 NDUFA13 ERICH5 AMY1A RASL12 PLSCR4 LAMA4 WDR6 SERINC5
FIS1 OVOL2 THSD7B PYCARD NFATC1 MEIS1 NPIPB3 ACSM1 CLDN34 NPIPB12 AMY1C HOXB2 RPL37 TMCC3 SEL1L3 HDX DPM3 SERPING1 ZNF502 UNC5A VPS28 NUDT12 ST3GAL6 ZFP69 SGPP2
GBP1 CNOT12 EYA2 HOXB8 EPHA1 JCAD GAL3ST3 DEPP1 C1QB ARMCX4 ATP2B4 H1-5 DTX1 BUB1B-PAK6 FOXA2 DTNA BCL6 SPINT1 MMEL1 DDRGK1 RASAL1 BLVRA TJP3 AQP2 PET100
COL6A2 P2RY2 MYH14 RPS17 FAM20C NTN1 RAB25 SPTSSB TNXB COL3A1 HOXB4 SCGB1A1 LGR6 SOX17 ADAP1 GJA5 ANO1 TSSK2 UBA7 ZFAND3 RHPN2 CORO7-PAM16 ZFP28 SETBP1 KIAA1217
CDC42EP2 AKR1C2 POU2AF3 PCDH18 CD55 CLDN3 SLCO2A1 KRT6A H3C7 CDK12 H2BC3 AGAP1 SHROOM3 ARHGEF3 PARD6B TCP11L2 ACP6 PLSCR2 ARPC1A SMIM22 RBBP8NL ARMCX2 PODXL FBN3 ALPL
SSH3 ELOB PTK2B FAM47E-STBD1 HDAC11 FOLH1 MAP3K1 H2BC12 VPS52 CUZD1 SPINT2 GJB3 PTPMT1 BARX2 LMNB2 H2BC21 CPXM2 SUSD3 CPNE6 CTAGE8 FDFT1 PRKD2 KDF1 THSD7A ARHGAP8
MYCN MYO18A TMEM63C RORA COXFA4L3 RIN2 INSR POU2F3 TBX2 SPTBN2 RALGAPB WNT9A CFAP73 TSPAN15 EDNRB PRSS16 ALOX5 ADGRF4 BMPR1B IRF8 OBP2A VPS51 C6orf15 FGL2 SORBS2
ALDH3B2 TBC1D8 H2AC14 CNOT1 FGFR3 RHBDL2 LAMB3 BAIAP2 LRRN2 BICDL2 VWDE SLC25A27 UBD VPS13D TOX2 VGLL1 H2BC15 ADIRF AKR1B10 KLF5 CIART ACSS1 ZNF217 MAB21L4 MAST4
SLX1A POMC PGAM2 MYRFL PSME1 PPP1R13B ATP8B1 DOK1 MPRIP HLA-DOB JAZF1 EDARADD FOSB TRO PLPP3 CLDN4 DACT2 SYPL1 MFSD6 NTRK2 CXCL17 DAZAP2 KRT14 RPS15 TEKT2
IL1B TBC1D3L MISP NR3C2 RARRES2 NEO1 IFT70A RXFP1 TTLL10 GRAMD2A HID1 ERP27 ANKRD35 MYO3B ZNF222 LAMA5 KRT4 POF1B ATP2A2 CALB1 ZNF704 NME2 FYN SYK EFEMP1
IRF6 GOLGA6L10 LNX1 RIOX1 UPK3B RSPH1 VNN1 STIMATE-MUSTN1 MECOM BLNK SOX30 KRT19 KRT16 DPP4 PLEKHG7 COL5A3 KLF12 KCNT2 PLEC HEPHL1 PTGS2 ZHX2 PRSS3 IRAG2 PALMD
OVOL1 ZNF485 RNF103 ZKSCAN1 GSPT2 EPPK1 LRRC17 ZNF311 TOGARAM1 TAF1 DACH1 ERICH3 PI16 TC2N TRIM29 LGALS9 NCAM1 ENKD1 HSPH1 VSTM2L PRKCD CPXM1 DDTL METRNL KIAA0040
PCDHA13 KLHL14 MACC1 ZNF285 ATP8A1 C5orf63 IL1RN CDHR1 ZNFX1 SKIC3 KRT17 CGN ZNF185 EBF4 SLC44A2 ZFP3 ANKS1A TMEM71 LCN2 TMPRSS3 RSAD2 SLC15A1 BLVRB H2BC9 CLIC5
DUOXA1 ITM2B HDAC9 RASSF9 VAMP5 FZR1 TNS1 HLA-DMA AZGP1 ARPC4-TTLL3 BEND7 IL1R1 AHR ESPN FMC1-LUC7L2 DUSP10 DMAC1 PLEKHG1 DSC3 RGCC ILDR1 ZNF223 HPN RPL37A PPFIBP2
TCF7L2 SULT1A4 SIX4 GPR87 ELOF1 SLC41A3 UCP2 CXorf49B H2BC5 JAG2 CASP1 ABCA1 SPAG16 TOX CYBA SDR16C5 ANK1 CCN6 FUZ SYT17 GRHL2 MAP7 PLXNA2 TMC6 STOX2
NACA TRAPPC9 ARHGAP32 ACBD3 BEND5 NDUFB7 UBE2L6 FAM131A SLCO3A1 ZNF568 BTN3A3 GJB1 HS3ST6 ZFHX3 REPS2 MFGE8 ZNF302 COBL KRT15 USP18 FBP1 ACOT8 MLH1 ARHGAP25 MYH9
RNF144B PCDHA12 KPNA7 CNKSR3 CLDN10 TSHZ2 SLPI IDO1 NBR1 SKAP1 H2AJ WNK2 KRTAP2-3 SYT12 HFE CHMP2A C1orf116 PCDHGA2 GATA5 ARHGAP42 KRT6B TMEM171 CACNA1D PUF60 PLEKHS1
ENTPD2 RGL2 JUP TOB1 TRIM47 WDFY4 NAALADL2 SLC2A12 ARMCX1 RGS6 CD9 ZNF585A NME3 GBA3 NSD1 VIPR1 CFB GIPC1 IKZF2 SLC34A2 CARD11 EPN3 VCAM1 DLL1 IL1R2
H2BC4 DEPTOR SLC12A7 ZNF836 HLA-F H2AC12 CHCHD5 TMEM132C AUTS2 SOAT2 COX6C RGPD6 ALOX15B ZBTB22 SOWAHB ZSCAN12 ZNF585B MCF2L PCDHAC2 EGR1 TIMP3 GRID2IP ANKHD1 FZD10 SYT13
C6orf132 SRP14 STXBP6 XKR6

Down-regulated or lower (180):
AJM1, ALPK3, ANKRD44, APBB1IP, ARGFX, ARMCX5-GPRASP2, ARPP19, AZIN2, B3GALT9, B4GALNT1, BAHCC1, BARX1, BEGAIN, BRD3OS, C10orf143, C1QL1, C2orf92, CBX5, CCDC163, CCDC200, CHRNA9, CHST3, CMTM3, COMP, CSGALNACT1,
DLX6, DMRTA2, DNLZ, EDIL3, EIF4EBP2, EIF5AL1, EREG, ERLIN1, ERVK3-1, ERVW-1, F2RL2, F2RL3, FGA, FGB, FIBCD1, GABRQ, GLI1, GNG12, GPR50, GPRIN2, GPRIN3, GREM1, GRIN2D, HIVEP3, HMGA2,
HMOX1, HMSD, HMX2, HMX3, HOXA10, HOXA11, HOXA6, HOXA7, HOXA9, HOXB13, HOXC10, HOXC11, HOXD10, HOXD13, IGF2BP1, IGFBP7, IGFN1, INSYN2B, IRX4, ISL2, KCNH1, KCNJ6, KCNMA1, KLHL13, LANCL1,
LHX2, LIN28A, LRATD2, MAGED4, MAGED4B, MARVELD1, MGAT4C, MISP3, MMP24OS, MOXD1, MS4A4E, MTLN, MYT1L, NBDY, NCBP2AS2, NEGR1, NKX2-4, NKX6-1, NKX6-3, NQO1, NR2E1, NREP, NRN1, NUAK1, NYX,
OLR1, OMA1, OR10H5, OR14J1, OR1A1, OR2M3, OR5A2, OR5AS1, OR6C74, OR7C1, PAX3, PDE1A, PDE4B, PEG10, PEX26, PI4K2A, PIGBOS1, PIK3R5, PIK3R6, PITX2, PITX3, PLCB2, PM20D1, PNMA1, PNMA2,
POLR2D, POU3F2, PSG1, PTPRD, RDH10, REEP2, RFLNB, RGS5, RNF227, SAMD1, SBK2, SEPTIN14, SGIP1, SHOX2, SIX3, SLC12A3, SLC16A6, SLC1A6, SLC22A25, SLC25A53, SMIM10L2B, SMIM13, SMIM26, SMIM30, SOX1,
SP9, SPACA6, SPMAP2, SRGN, STC1, SULT1B1, SZRD1, TAF7L, TAL1, TBX18, TGFA, TLX1, TLX3, TMEM212, TMEM213, TMEM52B, TRIM49D2, TRPC4, TUG1, UCN2, UQCRHL, USO1, UTS2R, VAX1, XKR7,
ZBED11, ZBED3, ZBED8, ZIC5, ZNF487

Gene list: GSE172016 2 V 1 PACLITAXEL HUMAN
Study: GSE172016
